Organism: Homo sapiens
Source: Enrichr library HDSigDB Human 2021
Set type: gene signatures collected for Huntington's disease research
Resource: https://www.hdinhd.org/

Genes (1260):
CDYL2, PSD3, NTAN1, WNK1, NDRG4, PCSK2, STAU2, RTL4, ARHGEF9, AP3M1, ITSN1, PTPN5, CUL2, CRIPT, ELOVL5, GRIA2, PRPSAP2, XPO6, NSMCE2, PPIG, DLGAP3, KLHL29, ABLIM1, RAPGEF6, COPZ1,
STXBP6, ACOT7, MYO5A, NEGR1, ATP8A1, DCC, MINPP1, MTUS2, RGS11, CTNNA1, TAPT1, CHIC1, ZNF592, ABCB9, NRG1, EPRS1, LRRC4B, RNF216, MAML3, PPP1CC, GABRG3, STOX2, PCSK1, TANC1, SEC14L1,
VTA1, AKAP13, SMARCD3, P4HTM, CREB1, XRN2, BSCL2, NTRK3, DUSP15, CXADR, CHPT1, SCAF11, UST, POLR2A, YME1L1, GARNL3, HSP90AB3P, GFPT1, FAR2, GCLM, APBA1, SERAC1, NMT2, MAPRE1, CANX,
APBB2, NEK1, GRIN2B, MAT2A, MCTP1, ERC1, CAMTA1, SNX5, ADCY1, KIZ, TIMM22, PDE3A, UBQLN1, ZNRF3, SUPT20H, FRY, KHDRBS1, UBE2D3, DRG1, HDAC5, ZMAT4, GLE1, WASHC4, SNPH, CCDC57,
SEZ6L, HSF2, DCP1B, COQ3, IGF1R, RYK, WNK2, SFMBT2, CNKSR2, ATP1B3, SLC7A14, GMEB1, DVL1P1, MTA3, MT-ND1, DDHD2, TMEM117, BDP1, CEBPG, PTPRM, EP300, ASXL3, DNAJB12, UBXN4, ME2,
ZBTB7C, DNER, WIZ, PPP1R14C, ABTB2, DVL1, NAA15, MBNL2, IL1RAPL1, IMPACT, FBXO34, RNF150, HDAC1, YIPF5, GRIP1, SDK1, GATAD2B, MCRIP1, FAM20B, NME7, KANSL3, ELOVL6, SNRNP70, CERT1, ARF1,
LYSMD2, GLS, NUBPL, UNC79, EPN2, NSD1, DNMT3A, CELF1, SNURF, FARS2, PPP2R5E, KDM2A, TTLL5, SRSF11, MAFG, PSAP, DDX50, ERI3, PRUNE2, PPM1E, HTR2C, SEC24B, PENK, FXR2, SIKE1,
PTPRA, CASK, TAF3, KMT5A, GALNT17, ENAH, TMEM130, CEP350, AGPS, PTPRT, MLLT1, MFAP3, GABRB2, SLC6A6, PRKAA2, ING3, LIMS1, FARSB, CATSPERE, RNF157, RPN1, DPP3, UTP14C, SMG6, RIMBP2,
NR6A1, DOCK4, GPATCH1, FNIP1, TNFRSF21, AP1B1, PBX1, PRPF40B, ZGPAT, ARPP21, TRAPPC3, FSD1, PLD5, TIMM9, FMN1, HECTD4, PDE9A, NPC1, SYNDIG1, ATP2A2, TSHZ2, AP3S1, BRINP3, MGAT5B, CWC27,
MAP4K3, USP32, DSCAM, CCDC82, LMBR1L, ST6GALNAC3, ARHGAP12, CCNC, RABEP1, TEF, DTX1, TFG, KLHDC2, ARHGAP5, TM9SF4, ENTPD6, KDM5D, TTC4, SEC23A, FBXL5, FAM168A, BTBD9, CCDC12, NACC2, SIK2,
MORF4L1, OAZ2, EEF1A1, ZEB2, SLC8A3, CCDC149, PPP2R2C, UBE2G1, GLS2, ULK2, LUZP1, PDZD8, PPP2R2B, GGNBP2, GLP2R, DOK5, PPP1R14B, KRAS, GFM2, ICA1L, PRKCG, WWC1, ZC2HC1A, UVRAG, MSANTD3-TMEFF1,
LRP12, ZNF239, TET3, SH3RF3, ATP9B, KCND3, SESTD1, NAA20, USP9X, RNFT2, ANKRD17, DLGAP2, KLHL4, PTP4A3, NUFIP2, SFSWAP, ADARB1, RNF111, METTL8, MECR, ZNRF1, CELF4, FCHO2, PHTF1, UBL3,
CNTN4, HSPA8, SCFD2, NFAT5, STRN3, TMEM179, TEX264, KCNA4, NASP, ARHGAP23, IL17D, ELAVL4, BRD4, FNIP2, AKAP8L, NCAPD3, MAN1A2, PDCD2L, REV3L, RGS6, VPS39, TAF1B, HPCAL1, NUP98, ZNF771,
DAG1, FAM222B, PDE1B, ATP6V0D1, HOMER1, ATP6V1B2, CACNA1E, RNF169, PPP1R12B, FAM171B, TNPO1, TENM4, GABBR2, NRIP1, SETX, LINGO2, DYNC1I1, PTBP2, HTT, OLFM2, RAB3GAP2, EIF3CL, ACIN1, GRINA, ELAVL2,
SGK3, SEC61A2, SSBP2, MTCL3, SCN1A, POU6F1, DGKH, ANKHD1, SLC35A1, PCDH17, KHDRBS3, CACNA1B, AGBL4, RFNG, HARS1, PLCB4, TOMM70, CACNA1C, COX5A, GPCPD1, NTM, SEC63, SLITRK5, TAOK1, SLX4IP,
BIRC6, FAM13B, RBFOX1, GLYR1, ZNF318, PTPN4, KDM7A, EMC10, ZC3H7B, RERE, ATG5, TAX1BP1, CDH10, HINT3, EIF2S2, SETD4, ASCC3, ORC2, CLK2, CRYL1, PDIA3, KIF13A, RAP1GDS1, OXCT1, ZC3H12C,
HEXA, KCNB2, FAM193A, AMY1B, NLGN3, VSTM5, CAMK2D, DYNC1I2, DNAAF9, CARM1, CYRIB, SECISBP2, OSBP, GABRA3, SLC8A1, TRIM33, BOD1L1, ENOX2, DYM, DRD2, IK, PPP1R2, ATG2A, LARS2, PCNX2,
NCKAP1, HDGFL3, USP46, STX4, VPS13D, KDM3B, ANKHD1-EIF4EBP3, ATP5PO, UBE2W, PIK3CA, HIPK2, TMEM191B, ABL1, NAXD, FIGN, MFSD6, RTN3, ANKRD24, ZSWIM5, CUL4A, SLC25A26, BRD1, SNRPB, THOC1, RASA3,
PACSIN1, NBEAL1, TRPC5, NDST2, MT-ND2, TPP1, PEG3, OSBPL9, NR2C2, FNTB, RPS6KB1, PTEN, DNAJC6, MAN2C1, MCTS1, MID1, PHACTR1, SYT7, RBFOX3, NECAB2, CSNK1G3, NCOR1, PHIP, CDC42SE2, ATP6V0A1,
ELMO1, ST6GAL2, SLC25A40, DENND1A, RAC3, ZNF536, CNOT10, VWC2L, CLASP1, GAPVD1, PPP2R2A, SCN8A, NFKB1, ZMAT1, CEP164, SLC7A6, LRRC3B, ANAPC5, BPNT1, CTDSPL, GPM6B, DIS3L2, CST3, ATG13, ZNF800,
MBLAC2, FGFR2, LSAMP, WSCD2, SNAP25, TPTEP2-CSNK1E, EPS15L1, PCF11, LDAH, RADIL, STRN4, ATP8A2, CLEC16A, CCL25, MAP3K13, ATG16L1, ACAT1, DNAJC11, EPS15, CHD3, TEX2, LIN52, SLC24A5, NUB1, DNAJC13,
HECW1, USP29, ANKRD6, TJP1, RDX, GRAMD4, DRC8, RASGEF1B, CTNND2, POLK, OPRD1, KIF21B, YPEL2, CTTNBP2NL, ZNF346, MAGI3, LAMTOR4, RRP1, DIAPH1, NKAIN2, SCLT1, ABHD14B, NRG2, SCAPER, SRGAP3,
FUBP1, PTCHD4, METAP1D, PRKAG1, ANKRD13C, INPP5A, ZRANB2, MLLT10, ATP1A3, TBC1D9, ANKRD11, WDFY3, BRINP1, PLPP1, VIPAS39, PTPN9, PID1, WDR17, PAK5, CFTR, FXYD4, CA11, ANKEF1, ELAPOR1, AMMECR1,
PGBD5, TRPC4AP, ESCO1, SRCIN1, ATP9A, HSP90AB1, POGZ, SIMC1, JAK2, TTC21B, RBM5, PCSK1N, IFRD1, LRP11, METTL23, NSMAF, ARGLU1, CPNE8, NTNG1, ZFAND6, ARNT2, SPAG9, ORC4, TSEN2, SLC44A1,
SIK3, CPLX2, FNTA, JAKMIP1, PLCL1, TBC1D32, CDH13, NYAP1, PRKCI, SPTAN1, COG3, KCNQ3, IQSEC1, ATAD2B, NRDC, BRSK1, EIF5, GTF2I, FGF14, RPS6KA2, TNRC6A, TMEM234, ETFA, RSRC1, KAZN,
RGMB, HIP1, CTPS2, ZBTB11, GIT2, RRM2B, LRRFIP1, USP22, TMEFF1, CDC42BPA, PI4KA, DIMT1, HECW2, SLC22A23, CNTN1, SUPT3H, ANKRD13D, NOL4L, PIANP, GRID1, CCDC90B, PSME4, TSG101, CSNK1E, RIC8B,
RRAGB, MAPK10, KMT5B, CCDC92B, TULP3, CYRIA, PCDH9, ASIC2, GAN, SCN3B, VPS41, SMARCAL1, CCDC59, ELL, LYST, SETD7, CACNA2D1, CAB39L, CSNK1D, SMARCB1, CDK12, PRRC1, NIPA1, MITF, SVOP,
FHIT, RABGAP1L, ATF2, VTI1A, MRPL38, MEGF11, CHURC1-FNTB, NDUFAF5, PSMC1, DMXL2, CTIF, ATPAF1, LENG8, SPECC1L, GPR45, AP3B2, RGS17, BSN, CHD4, MCF2L, ZMIZ1, MED13, XKR4, TMA7, CHRM2,
EXOC6B, GDAP2, LY6H, MICU3, QKI, LYRM9, KIF13B, ERICH3, NCOA5, FGF1, DCHS2, EIF2AK4, BICRA, ACAP2, HNRNPDL, RPL11, ANKS3, MAP4, MROH1, MAML2, LPGAT1, CORO1C, RFX7, AUH, TLE4,
RAD23B, HSPA14, ATL1, USP16, SPRED2, SARNP, CHD1, PPP1R9A, ASTN2, TSPAN7, NCMAP, RAB3C, HNRNPR, LEMD3, RRAGC, RABGEF1, RIT2, DDX25, MEGF8, USP6, MAPRE2, NFX1, SAP130, FOXO1, GNL3L,
ZNF398, GABPB2, NLK, KRIT1, CLOCK, ENO1, WBP2, CNOT4, AGPAT4, ALG5, RCAN1, XRCC4, SCAI, NEO1, LRRC7, PDLIM5, INSR, MAP4K5, CPEB4, PURA, TNRC6C, ARHGEF40, TRPM7, B3GALT1, CNTN5,
WWOX, KCTD16, NTNG2, KRCC1, FAM184A, CLIP1, DHX30, HP1BP3, DLST, GK5, PTPRO, PPFIA1, UBE2K, LUC7L3, PCED1B, CCDC136, MAP2K6, ABCA5, PIP5K1B, IL1RAPL2, TANGO6, DLG1, JAKMIP2, CDON, ABI2,
GRM1, BCL7C, WDR36, ELMOD1, KCTD18, MPHOSPH8, KAT6B, GPR88, USP9Y, RAB24, DCAF17, ZFP64, PIP4K2A, VAMP2, TM6SF1, TMEM191C, PSTK, NIM1K, RGS7BP, RPH3A, SGPL1, KCNMA1, MBNL1, TBC1D22A, GHR,
CHKA, KSR2, DNM2, BICD1, TRPC3, SCN9A, RBM4B, ZNF106, TASP1, PHF8, SLC1A2, MT-CO3, TOM1, KIAA1549, NPAS3, PLPPR2, EPHA7, ARID4A, ACLY, SPRED1, CARMIL1, MT-CO1, PEAK1, PPP1R11, AMY1A,
SUGP2, GPM6A, RAPGEF1, TMSB4X, RAB5B, HDAC3, CWF19L2, EPB41L1, WASF2, CKB, DDI2, ADAM22, USP36, ANXA7, LRRC1, SLC35B1, ARID5B, AHI1, AFF2, MIB2, PLPPR4, ARHGEF7, LRPPRC, TUBD1, ZNF207,
NDFIP1, MYT1L, TRANK1, EFL1, HERC4, KALRN, TMTC1, RECK, EIF3C, GPHN, SMC5, THRA, TBCK, ZFHX4, CPE, PTPRD, HSPA9, HS6ST3, RORA, UBXN8, CCDC85A, CTTNBP2, TAF1, UBAP2L, UTP14A,
THSD7B, SERINC5, HDAC8, WASF3, TRRAP, ADARB2, COP1, NLGN1, DCAF5, TOP1, PPP1R2P1, ALCAM, TNRC18, JKAMP, GNG2, TPI1, TOMM40, DDX17, DOCK11, NDST4, AMY1C, AVL9, LAMP2, SHANK2, SCAF4,
AMBRA1, NRXN2, ATRX, ASXL2, CAB39, EEF2K, REEP5, SLC6A15, CREBBP, PICALM, MAPT, TIA1, AFTPH, DYNC2H1, GIGYF1, SH3GLB1, RUSC2, NBEA, MBP, STK3, SYNJ1, NAP1L5, MT-CO2, SEZ6, SORT1,
TAF4B, SPHKAP, PSMD11, CD47, NOVA2, TMEFF2, CDH8, FAM117B, LDLRAD4, ATP2B2, SELENOK, UXS1, SMIM13, SLC41A2, SDCBP, PRKDC, SLF2, FCHO1, MTMR3, CDIP1, TTC19, ERC2, EPHB2, RYBP, LRRC20,
WDR45B, SMS, TTR, GALNT16, GABBR1, UTY, GPR137C, CAMK2A, KDM5C, HINT1, KLHDC10, DISP2, TCP11L1, SNAPC4, APLP2, KLHL32, CSMD2, EGFEM1P, DLC1, LRRC24, PCYT2, AHDC1, VMP1, GALNT7, ZMYND8,
GRIA1, CHN2, NDUFAF2, RAB3B, FRMD5, GSK3B, KDM6A, HS6ST2, TIMM23B, USP33, CHD8, PACRG, EHMT2, PNISR, MTCL2, CHL1, COX8A, SLC25A27, ODF2, RNF14, INAFM1, DDX55, ABR, SMG1, SCG5,
LRTM1, TIMM23, TAF1L, KANSL2, TCAF1, MYO1C, NRBP2, PSMA1, UHRF2, LRRC45, TMEM50A, USP34, STX5, WIPI2, CCDC66, UQCRC2, POLB, SRSF5, MOB4, CD46, NCAM1, AMY2A, SFMBT1, SLC11A2, KTN1,
SLC25A1, MYH10, SNRPN, POLR3C, CEP112, TFDP2, ADPRS, BPTF, RB1, RSRP1, GRM7, WDR20, RFX3, PTPRZ1, RGS7, NUCKS1, IFT54, RBM26, FLRT2, BTRC, ARHGAP32, FBXO21, HSD17B4, EEF1A1P5, SCARB2,
PHACTR3, IMMT, PAQR9, ARHGAP39, SLC35D1, RAB40C, OPRM1, THOC2, DNAJC8, NXN, RUFY2, PITPNM3, LIN28B, ARFGEF2, SMARCA4, RIC1, FBXW11, SOBP, ROCK1, GAP43, RASGRF1, PTN, CDS2, GALNS, FYCO1,
PLXNA2, KIDINS220, STYX, PDE1C, PODXL2, PLCG1, CDC40, MPC1, PPP1R2B, DDHD1, CACNG3, OSBPL6, CRIM1, MGAT3, PRKAR2B, ARHGAP10, FHL1, POU2F2, PAPOLG, RABL6, TBC1D5, LRFN1, NIN, LRRTM4, CYP7B1,
HAGHL, MPRIP, ZDHHC21, TSC22D1, NAGK, DNAJC15, THSD7A, RBM28, AMY2B, BICDL1, MTOR, RASA1, CHGA, ETNK1, TRMU, VAMP4, ZCCHC8, CDH12, PRDM2, PLCB1, LDHB, DYNC1LI1, SRSF1, ARFGAP3, CSTF3,
HPS4, TTC7B, ARID1A, FBXL17, GUF1, KLHL8, ARL6IP5, SPOCK2, PDE3B, ASTN1, PTPRN2, ZEB1, PRIMA1, FAM76B, SNX32, L1CAM, COA8, TARDBP, GOLGA4, GDNF, MDM4, FBXO8, SESN3, WIPF2, PLEKHM2,
MAP2, RAPH1, STMN3, IQGAP1, PCDH15, CEP120, GBF1, TRPM3, MT-ATP6, ADAM17, VPS8, VPS54, MRPS18A, PARM1, ANKFY1, SLC5A7, ASXL1, ATF6, GAD2, FCHSD2, AP3S2, PLPPR5, NCOA2, SH3GL1, SYN3,
NISCH, MSMO1, TOM1L2, ABCA7, CTCF, PDHB, TTC3, RBM4, GRB10, ATP2B1, GPATCH2, RPRD1B, ABHD18, C8orf44-SGK3, LANCL1, LCORL, CCNT2, SUPT6H, SLC2A13, ATP6V0B, ABCA3, TMEM63B, EDC3, IPO8, MTTP,
GRIN1, LRP1, CUL5, ATP2B4, SIRT7, RAB30, XYLT1, TRA2A, SPCS3, PGR, NPLOC4, ANO4, PKN2, PBX3, GLT8D1, FEZ1, UBAC2, UBR2, COPA, ZNF23, ECHDC1, SYN2, ZCCHC12, PRKCZ, RIPOR2,
PGAP1, TTC28, SELENOO, TMA7B, NEMF, TMEM132E, ZCCHC18, PRP4K, MORN2, PARVA

Set: Genes Changed In Chat-expressing Interneurons Of zQ175DN Vs WT PMID32681824
Study: PMID:32681824
